# Beta-Catenin Ewing Angiogenic Switch GSE124523 1

Organism: Homo sapiens
Source: Enrichr library RNAseq Automatic GEO Signatures Human
Set type: genes differentially expressed between conditions of a GEO RNA-seq study

Up-regulated or higher (250):
ABHD4, AC023283.1, ACBD3, ACTG1, ADPRM, AEN, AFF1, AHR, AIP, AMOTL2, ARAF, ARG2, ARHGAP19, ARID5B, ARNT, ARRDC4, ASB8, ATF3, ATF7, ATG14, ATP1A1, ATP6V1B2, AXIN2, B4GALT3, BBC3,
BLTP3B, BNIP1, BRAF, BRF2, BRI3, BTBD10, C11orf68, CAMK2D, CAMLG, CASC3, CCDC174, CCDC28A, CCL2, CCN1, CCN2, CCNG1, CCNG2, CCNI, CCSER2, CDKN1B, CEACAM1, CEP120, CEP85L, CGRRF1, CIRSR,
CLCN6, CLIP3, CLK3, CLK4, CMBL, COA8, COBLL1, COQ8A, COX10, CREBRF, CREM, CRTC2, CWC27, CYTH2, CYTH3, DAPK3, DCP2, DDAH1, DDB2, DDX59, DHX40, DLG4, DNAJB9, DNAJC1, DOP1B,
DRAM1, DUSP1, DYM, EIF1, EIF4A2, EML2, EPHA2, EXT1, FAM161B, FAM171B, FAXDC2, FBXO6, FBXO8, FCHSD2, FDXR, FHL2, FLCN, FNIP1, FOXF2, FOXQ1, FRMD6, FTL, GADD45A, GARRE1, GBP1,
GBP2, GKAP1, GNA13, GNAI1, GOLPH3L, GTF2IRD1, HBP1, HIVEP2, HLA-E, HS1BP3, IL24, INTS12, INTS13, IRF9, ITPRIP, JAG1, KAT5, KAT6B, KAT7, KCMF1, KLF11, KLHDC10, KLHL24, MANBA, MARK4,
MASP1, MBNL2, MEF2D, MICA, MINDY1, MMP14, MMUT, MT1F, MT1X, MT2A, MTRNR2L1, MTRNR2L12, MTRNR2L8, MXI1, MYLIP, NDNF, NDRG1, NECTIN4, NEK2, NEU1, NFKB2, NKD1, NR1D2, NSMCE2, OCRL,
OSBPL1A, OSER1, PARD3B, PCGF1, PCNX1, PCSK9, PDE7B, PDHX, PHF3, PHLDA3, PIM1, PIP4P2, PLK2, PLK3, PPP1R15A, PPP1R18, PPP3CC, PTEN, PTENP1, R3HDM2, RAB32, RAB3GAP1, RABGGTB, RBM33, RBMS2,
RC3H1, RCOR3, RHOT1, RIOK3, RIPK2, RIT1, RNF19B, RNF20, RNF38, RNF5, ROBO2, RP11-119J18.1, RRAGC, RSRC2, SAT1, SCAI, SEC24B, SESN1, SGMS1, SLC12A4, SLC25A36, SLC2A3, SMAD9, SMAP1, SMIM29,
SNAI2, SNAPC1, SNX16, SNX2, SPAG7, SPSB3, STAG2, STX12, SWAP70, SYDE2, SYF2, SYS1, TAB2, TAP1, TBC1D19, TBC1D22B, TERF2IP, TESK2, TFE3, TGFB2, THAP1, TMEM87A, TMLHE, TOLLIP, TPD52L1,
TRIM23, TRIM8, TRPC4, TSHZ1, TUFT1, TVP23C-CDRT4, TXNIP, UBALD2, UBAP1, UHRF2, UVRAG, VIPAS39, VPS11, VPS37D, WASF2, XAB2, XRCC1, YIPF3, YY1AP1, ZBTB10, ZEB1, ZFYVE1, ZNF486, ZNF581, ZNF804A

Down-regulated or lower (250):
SLC20A1, CCNE2, VASH1, NUDT3, CCDC137, PLPP6, XRCC2, BMS1, ITPRIPL1, MDN1, RCC2, SLCO5A1, ARHGEF39, WDR4, PARM1, SLC6A6, IMP3, MARCKSL1, RIOX1, ORAI2, ORC6, DOLK, GRWD1, RABL2A, CHML,
PPAN, SLC38A5, CHTF8, TIMCC, BRI3BP, CASP8, MRTO4, AL589743.1, MSH6, S1PR3, MAGEF1, PSME3, NOL6, CBX5, RTL6, FAM86C2P, MARVELD1, LDLRAD4, BCKDHB, DHCR24, TARDBP, TPM3P9, TFDP1, FUS, LIG4,
ZNF326, RRS1, METTL13, FAM86C1P, HIVEP3, ZNF780B, HGSNAT, ANGPTL2, JPT2, CCNE1, LINGO1, SPIN4, SLC43A3, CHST6, MUM1, MT-ND6, FAM86B1, PMM2, NKX2-2, TRIM27, DDA1, GTF2H2, FEN1, DBNL, JMJD4,
SFXN2, UHRF1, TTPAL, ICMT, IFT81, HNRNPH3, PHF23, CENPBD1P, DGCR8, H6PD, CCDC8, UCP2, GPR153, RDH10, HNRNPAB, LCMT2, CDC25A, WDR5B, PNP, FANCL, RFX5, LRP8, TXLNA, ZRANB2, PPRC1,
DYNLL2, HSPE1P3, GYG2, FAM111B, POLR3H, GEN1, CHPF2, METTL21A, MCM8, KIAA0930, ANGPTL4, SOX12, ZC3H13, ZNF37BP, TRIP13, RRP7A, GCSH, SCD, TUBB8P8, HPDL, ZMYND19, ZFP41, GRM2, SRSF7, C1orf74,
TSPAN17, ATPSCKMT, POLE2, ELOVL6, ZNF664, SKIDA1, PIK3R3, HAND2, TUBB6, INKA1, ENTR1, NAA40, ANKS6, NADK, ZNF512, IRGQ, DHODH, BRCA1, COPS7B, HNRNPH1, HEATR3, TRIM14, HMGN3, PIGM, CDC6,
SPG7, CCDC18, PITPNA, RFXAP, MLLT6, DDX28, SMIM30, SEMA3F, ZNF589, HYAL2, ATP6V0A2, GPATCH4, SYNPO, UCK2, GNA12, CENPP, PABPN1, MARS1, ARV1, PNMA2, MED22, MTURN, MYBBP1A, GAS1, CD248,
BEND3, PDIA5, IL17D, CAMKK2, KNOP1, CSTF2T, COL5A1, GTF2H2C, PIGW, PYGO2, EFHD2, ABHD15, LRIG1, LSS, IFT70B, L3MBTL2, UBE2G2, SLC29A1, CYREN, C1orf216, RIMS3, CSPG5, RPP25, FBN1, SLC35C1,
TSEN2, CLEC3A, PRMT6, DDX19A, MAT2A, ASB13, SRSF2, NOP56, URB2, EEF2KMT, DNAJC9, HEXIM1, HAP1, PUS1, MSTO1, NCOA5, TUBA4A, SLC7A6, CHCHD7, NOLC1, MICAL3, EPOP, PUS7, SFPQ, MLEC,
CTPS1, KMO, PHTF1, PGAM5, ZBED1, IFT70A, TTF2, WDR77, TMEM177, RNF145, PFAS, SLC27A4, ADRA1D, RCCD1, PMEPA1, PCYOX1L, POLR1A, ALDH18A1, HSD17B1, EMP2, TMEM114, UBL4A, GTF2IP1, LPCAT1, DHFR2

Study: GSE124523
